Experiment: MYC OE MOUSE GSE55272 CREEDSID GENE 1822 DOWN
Species: Mus musculus (genes given as human orthologs)
Database: ChEA3 benchmark signatures
Content: genes that go down after a single transcription factor is knocked out, knocked down or overexpressed (GEO study)

Genes (272):
AADAC ABCB11 ABCC2 ACER1 ACSM3 ADGRF4 ADTRP AGBL1 AHSG AIF1 ALB ALDH1L2 ALDH3B2 ALDOB ALMS1 AMBP AMDHD1 ANGPTL3 ANGPTL7 ANXA13 ANXA8 APOA1 APOA2 APOB APOC1
APOC3 APOC4 APOF APOH ARG1 ASPRV1 ATP1B4 AWAT1 AZGP1 B3GALT1 C4BPA C9 CALHM5 CALHM6 CAPNS2 CATSPER2 CCDC3 CCDC80 CD109 CDH1 CHAD CHST1 CIDEB CISH CLCA2
CLDND2 COL1A1 COMP CPB2 CPS1 CRCT1 CRIP3 CRP CSRP3 CST7 CTXN3 CYP11A1 CYP1A2 CYP7A1 CYP7B1 CYP8B1 DAPL1 DHTKD1 DMKN DPYD DPYS DRP2 DSC1 DSC3 DSP
EID3 ELOVL2 ELOVL3 ELOVL4 ELOVL6 ELOVL7 ETAA1 ETNK2 F12 F2 FA2H FABP1 FAR2 FASN FBP1 FETUB FFAR2 FGB FGF7 FGG FHL2 FLG2 G6PC1 GALM GALNT5
GAS2L3 GC GCA GNMT GPNMB GPR160 GSTA3 GULOP GYS2 HAAO HAL HAMP HAO1 HAS3 HCN1 HGD HMGCS2 HPD HPX HRNR HSD17B6 HSD3B2 IFNA16 IFNA4 IGKC
IL1A IL1R2 IL5 IRF4 ITIH2 ITIH3 ITIH4 KCNJ13 KLK5 KLK7 KMO KNG1 KPRP KRT1 KRT10 KRT14 KRT15 KRT17 KRT23 KRT5 KRT77 KRTDAP KYNU LCE1B LCE1C
LCE1E LCE6A LEPR LGALS7 LGI1 LORICRIN LRRN1 LY6D LY6G6C LYPD5 MAL2 MAT1A MBOAT2 MIR133B MIR24-1 MIR27B MIR675 MIR99A MPZ MPZL2 MTARC1 MYC MYH3 MYOC NAP1L3
NR5A2 NRBP2 OMD ORM1 OSR2 OTC OVOL1 PAH PCK1 PDZK1IP1 PER3 PERP PIGR PLET1 PLG POF1B PRG4 PROC PRTN3 PSAPL1 PTGFR PZP RAMP1 RASGEF1B RBP4
RGN RNASEL RP1 SAA4 SACK1B SARDH SBK2 SBSN SCP2D1 SDR16C6P SEMA3D SERPINA6 SERPINB10 SERPINB2 SERPINB5 SERPINC1 SERPIND1 SH3RF2 SKIDA1 SLC10A1 SLC10A5 SLC25A19 SLC25A53 SLC27A2 SLITRK6
SLN SNORA24 SNORA65 SNORA75 SNORD118 SNORD15A SNORD1B SNORD33 SNORD34 SNORD35A SNORD38A SNORD49B SNORD52 SNORD53 SNORD61 SNORD73B SPATA22 SPINK5 SPP1 SPRR1A SYNJ2 TACSTD2 TAT TBX1 TDO2
THBS2 THEM5 TMEM178B TMT1B TNNI1 TNNT1 TREX2 TRGV2 TRIM29 TTN TTR TUFT1 UGT1A10 UGT2A3 UOX UPF3B UPP2 VAT1L WFDC5 ZFAND4 ZFHX4 ZIC1
